Organism: Homo sapiens
Source: Harmonizome dataset LINCS L1000 CMAP CRISPR Knockout Consensus Signatures
Set type: gene perturbation
Association: gene-gene associations by differential expression of gene A following perturbation of gene B
Measurement: gene expression by L1000 assay

Increased expression (249):
RPS4Y1, PCNA, ZNF589, CDH1, NFKBIE, DPYSL3, KRT19, TSPYL5, ZBTB16, ASPN, KRT18, ANXA4, QPCT, EIF1AY, EGR2, G0S2, TBC1D16, AZGP1, GPRC5B, CHP1, RFC5, MT1M, ANPEP, ZBTB18, INSR,
LSM5, KDM5D, NPY1R, CFB, TNNT1, PTN, PRKCB, CPE, ADIRF, NTS, ALOX15B, AKR1C3, MGP, SFRP4, MCUB, HOMER2, RAMP1, ADAT1, SLC16A5, IL17RB, YWHAB, GUSB, BGN, PDGFRL, ADGRG2,
OMD, PCP4, BHLHE41, ARG2, UCP2, MFHAS1, TESC, TNFAIP6, ANKRD11, CCND2, IDH3B, FBXO21, PLD3, CDS2, TM6SF1, SLC29A1, PDPK1, NNMT, PDIA4, CYP4B1, CTSZ, FZD5, ATP1A2, THBS4, CALCA,
EML3, OGN, WT1, RNASE1, IGF1, SELENOP, MAFB, MYH11, MFAP5, NFATC1, ITM2A, EPCAM, PLBD1, PCSK5, NOP56, SERPINF1, CFD, KCTD14, AVL9, ALB, TSPAN8, MSMB, PDE10A, RBM47, SLC7A8,
ESRP1, NIT1, NCAPD3, MXRA5, ST18, CHRDL1, ST14, MMP7, PLIN2, GNA11, ZSCAN18, GRIA2, RPS6KA2, GINS1, SLC38A1, MCM6, DPT, SPRY1, ADAM9, CRISPLD2, PCDH17, TAGLN, CDC20, RNF128, AP2A2,
CES1, ACADVL, SCD, PSMD2, ADGRL2, TGIF1, PEG3, CASP10, FILIP1L, FOXO1, CHD7, SPINT2, GABARAPL1, ZNF165, LAMP1, POSTN, PANK2, NFE2L3, PLAAT3, GLDC, ACSL1, KRT8, A2M, TFF3, H2AX,
MYBPC1, AREG, PALM, CRABP1, PLCXD1, RNASE6, PDE8B, LCP1, LY6E, BSCL2, PCDH9, CPB1, ELAPOR1, ZNF532, NKX2-2, MICAL2, DDX3Y, MCM4, VWF, ALDH1A1, PPP1R16B, FAR2, RIPK2, ZFPM2, TSPAN7,
CYP1B1, FGFR1, YTHDF1, EIF5B, MB, CDK5R1, HS2ST1, SLC7A1, PLXND1, SORBS1, ELAC2, GARS1, SCNN1A, ABAT, ALOX5, RBPJ, PRKDC, GYG2, HIRA, AGPAT5, LTBP2, AGAP1, CYB5R2, MSLN, EXT2,
ZMYM2, ST6GAL1, IRS2, MRPL57, TMEM70, HEY2, DDRGK1, ELN, TLCD3A, DHCR24, GNAS, TPD52, ZMIZ1, HHEX, HGSNAT, NTRK2, MAST2, HS3ST2, FADS3, IRAK1, AMPH, BRD4, OLFML2B, GTF3A, CEP15,
DOCK9, IL1R1, TMEM176B, GSS, RFC4, PWWP3A, FKBP5, OLFML3, KEAP1, PTPRA, STC2, TGFBRAP1, NBL1, MLXIP, ZNF281, TALDO1, MAPKAPK5, ADNP, CCK, SYBU, ISYNA1, MKKS, TMBIM1, LRP12

Decreased expression (250):
XIC, S100A2, S100A7, IFI27, TNFSF10, OXA1L, ADI1, EFEMP1, TMEM45A, DKK1, TKTL1, AKR1B10, IL7R, ADM, CD59, COL4A5, DAD1, NVL, SLC47A1, CSTA, JCHAIN, CASP1, RHOB, RAB4A, GBA3,
KYNU, LTBP1, ID3, CA12, SDC1, CLU, CALML5, IKZF1, COMMD3, GSTA4, AQP3, ODAM, F2R, PEG10, NKG7, SERPINB2, THBS1, WNT5A, PPBP, BHMT, CLCA2, SLC4A4, FGFBP1, IKBKE, ECI2,
GPRC5A, MEIS1, IL2RG, ATP10D, FOXF2, KRT1, DMD, AOX1, MAL, IFITM3, BBOX1, RCBTB2, IFIT1, ALCAM, FKBP11, BPHL, GJA1, TYRP1, AKAP9, CYB5A, RCAN1, GZMA, KRT10, PRG2, CDK14,
SRGN, KRT6A, SERPINE2, RASGRP1, ALDH1L1, IL18, IFITM2, CD48, CST7, TIMP3, SNCAIP, RB1, KCNJ15, DNAJB9, ARHGEF28, KMO, ADAM19, SERPINB3, PRF1, CX3CR1, DEFB1, PCK1, CD3E, DMTF1, FCGBP,
CHST15, CREG1, DSG1, UPB1, NAGK, LEF1, STOM, FBXO28, SPINK5, CCNB1IP1, DAZAP2, MTARC2, CYP27B1, KRT5, PJA2, ANXA6, CLCA1, AHNAK2, MSRB2, ADGRG6, PRMT5, GATM, GSTM3, CYP1A1, NPR3,
COG7, BMI1, MICA, ATP2B4, S100A9, ALDH1A3, SLC6A8, CASD1, CALML3, KRT13, UQCRC2, CASP7, SLC2A10, ID4, PSMD10, COPA, POPDC3, NELL1, CDCA4, FOSL1, CLEC2B, EMX2, MOXD1, IFI16, SSR2,
PRSS12, STK10, ZNF185, ATXN1, NUSAP1, HTRA1, SHCBP1, CYP3A5, MYO1B, ACOX2, ELL2, IER2, EPHB2, CCR7, VAMP8, CLEC2D, COL7A1, HMGCS1, LY6D, MYOF, ERAP2, SLC17A3, FERMT2, TBX2, TSPAN12,
METTL17, SERPINB4, ITK, GALNT14, ADGRE1, BST2, RPL39L, TTC1, EVL, LYST, DYNLT1, FSCN1, GSTA1, CALD1, YPEL5, LORICRIN, STRA6, BCL11A, GNLY, STK17A, ABLIM1, PALLD, HIGD2A, TOX4, FAM13B,
USP18, EVC, CCDC85B, RIOK3, FMO1, SRP72, MAT2B, CLTB, CAMK2N1, TFAP2C, TMEM168, CROT, CEMIP, CD19, GLRX5, APOC2, ST6GALNAC2, CLCA4, NEDD8, IL1A, ALDH8A1, PAICS, LRRN3, F12, PYGL,
FOXC1, CSRP2, CPA4, CCNA2, FCN1, HPR, PLG, PAPSS2, COL21A1, EAPP, C19orf53, EZR, HOXC10, HSD11B2, NDRG1, ITPRID2, TTC3, PRP4K, ROBO1, SH2D4A, RPS9, SKP1, IL6ST, PRPS1, DSC2

Gene set: PGM3
phosphoglucomutase 3. This gene encodes a member of the phosphohexose mutase family. The encoded protein mediates both glycogen formation and utilization by catalyzing the interconversion of glucose-1-phosphate and glucose-6-phosphate. A non-synonymous single nucleotide polymorphism in this gene may play a role in resistance to diabetic nephropathy and neuropathy. Alternatively spliced transcript variants encoding multiple isoforms have been observed for this gene. [provided by RefSeq, Dec 2010] (NCBI Entrez Gene Database, 5238)
Link: https://ncbi.nlm.nih.gov/gene/5238
